Gene set: CRCGN014_HEPG2_24H:L24
Species: Homo sapiens
Database: Harmonizome dataset Carcinogenome Chemical Perturbation Carcinogenicity Signatures
Description: UnTrt perturbation at 24 h in HEPG2 (Carcinogenome)
Set type: small molecule perturbation
Association: gene-small molecule perturbation associations by differential expression of gene following small molecule perturbation
Measurement: gene expression by L1000 assay

Increased expression (24):
SUV39H1, P4HTM, ABCC5, HERC6, RPP38, STIMATE, CEBPZ, KCNK1, LOC122526780, GPER1, KIF20A, MAPKAPK5, CCL2, NUDT9, SEC24B, PIGB, JADE2, S100A4, STAM, TIAM1, CCNF, PUDP, PCID2, CBR3

Decreased expression (24):
FASTKD5, GNAS, ZNF586, FABP5, RPN1, CNDP2, GOLT1B, PPP2R5E, CASP7, TLR4, RNF167, LYPLA1, TLCD3A, RFC2, EGF, BEAN1, CDC25B, POU3F2, CCDC102B, DAZ2, POLR2I, EIF5, ITGB1BP1, PKIG
